Organism: Homo sapiens
Source: Harmonizome dataset CM4AI KOLF21J CRISPRi Gene Perturbation Atlas
Set type: gene perturbation
Association: gene-gene perturbation associations by differential expression of gene A following perturbation of gene B
Measurement: gene expression by RNA-seq

Increased expression (291):
ZEB2 LILRB3 PLXNB1 TAL2 FBXO4 TGFB3 NRROS CYP4F12 PCDH8 ZNF555 USP50 CD164L2 TNS4 OLIG1 GFAP PLCH2 DCAF4L1 PCDHB7 ERN2 NOD2 TNFSF15 AZGP1 SIRPB2 CCDC68 NME5
MTTP KCNJ8 PAX7 GLRA3 SPNS2 RGPD3 TLDC2 CCDC83 PCDHGA12 SMCO2 RASGRF1 RBP4 EYA4 WNK4 OR6B1 NPC1L1 IRX3 ASCL5 SLC10A6 DEFB105A NMUR2 SLC28A3 KHDC3L S100A2 NPIPA7
C1GALT1C1L MRO IL2RG CORO6 NMS LGALS4 AIPL1 ITIH2 POPDC2 MAGEA4 CSNK2A2IP GBP3 SIM1 HEY1 FMO2 NHLH1 ASB5 BDKRB1 GRAP SPATA25 BST1 ABO LRRN4CL PCDHGA9 SMIM41
SMIM36 TBC1D3I FAM240C TMT1B H3C13 TMEM238L SMIM43 MINDY4B LY6L ALKAL1 CFAP157 BNIP5 GUCY1A1 FGFBP1 GTSF1 CLDN22 FAM3B SCARA5 PLVAP TSSK6 ELF4 SOX1 SPOCK2 TXLNB IYD
ADGRE3 LRRTM2 SLC16A11 LOC124900192 CPED1 SCRG1 TMEM179 OR2L2 TACSTD2 OR5B21 NR1I2 ZSWIM1 WNT11 CLEC3A MAP1LC3C PTPRQ MTNR1B NKX2-6 BTK DCAF12L2 CYS1 C22orf42 APBB1IP HCK SERPINA5
RRH TEX19 P2RX3 PDZRN4 KLK6 HK3 UTS2B CLEC4G SH2D4B CABP7 NPIPB15 A3GALT2 EBF2 GAGE10 RAD21L1 OXGR1 TUBA8 C6orf163 OAZ3 SLC6A12 BAIAP2L2 PTPN22 SLCO2B1 PHGR1 GPR146
SPATA18 KCNA2 MEIS1 CASQ1 C2orf81 GBX2 LMX1B SFTA2 DRC1 PHOX2A MYH7B HSD11B1 ITGA11 GLRB ANKRD53 PTHLH PLA2G12B DLX3 PLAC8 SLC6A20 CA5A DAW1 SLC22A31 CISH GAL3ST2
NPAS4 PRSS54 ACKR2 STMND1 TGM1 MC5R KCTD4 ITLN2 PPP1R3C ZPLD1 CYP2B6 TMIGD3 SLX1B PLGLB1 MT1M GCM1 RTN4RL1 ECM1 GPRC5A THEM6 THEM5 TMIGD2 ZNF479 ASB12 ZMYND15
PSORS1C2 JAK3 GART SEMA4F ART3 PLPP7 KIRREL2 FES FOXL2NB SLC7A1 DNAJC19 GNB3 CNMD LITAF HEXB NUDT11 EXOSC8 C9orf40 RFWD3 IFT81 ATAD2 ING3 C19orf33 KCNQ2 SNAP23
ZFP28 SLC44A4 SBK2 MOGAT3 UBR2 STXBP6 ESF1 FMO3 NUDC URM1 PAQR7 DOCK6 JMJD7 LRP3 MELTF UBE2S SDHA PCDH15 PTPN18 ZWINT AP2S1 BTG3 YRDC MRRF CLIP2
FLII CCNK ATP5MC3 CCNT2 EMC7 STX3 HERPUD1 RC3H2 RBBP7 TAPT1 ZRANB1 ODC1 KCNH8 ZMYM6 CHD8 ERAL1 ZFR2 CMBL ZNF431 MLEC RCAN3 PREP GRIK2 TANC1 RIDA
POLD1 CHST13 TAF2 POLR2C C12orf76 PRPF4 USP19 GLRX2 ARMC7 MON1A MCM10 CYP27C1 ZCWPW2 GPC3 NUBP1 IPO8

Decreased expression (152):
C16orf86, PRSS50, SPMIP3, PCGF1, CNKSR1, ANGPT4, ACHE, INHA, FBP2, F2RL2, NPIPB9, CDH18, ADIRF, CTRL, ARHGEF16, GPR183, CLVS2, FGF4, ZFP36, WNT5B, C17orf78, AKR1C1, IQCJ, UPB1, ADAM32,
KCNJ13, MEX3B, CCDC27, LIN7B, CAPN3, PRPH2, NOXA1, PROK2, ADAM12, RAMP3, LOC122526780, BCO1, SEMA3E, CDH20, ZNF543, CACNG4, PLEKHN1, DYNC1LI1, TMED3, LPXN, ZNF362, DNAJB6, H2AC7, TRIM58, TMEM179B,
CFAP92, NPEPPS, DYRK3, ZNF205, PKD2, RGN, KCNK17, ARHGAP29, CCDC200, TNK1, HASPIN, PIGH, TRIM9, SH3KBP1, FAM177A1, BIRC5, UTP4, BUB3, MTFR1, SCARB1, TMEM168, ZNF616, CDKL1, ZNF70, MOXD1,
RAB11FIP1, SLC16A12, TCEAL7, TRIO, NECAB3, TJP3, ANO9, CRTC2, PCDH9, GGA1, CIART, ZNF658, CDC42EP4, INPP4B, UTP6, LGI2, ZNF316, TPST1, RNF220, PSMB9, ALMS1, PHLPP1, ZNF335, DTWD2, ALDH4A1,
GAS2L1, CGGBP1, AHCTF1, SUV39H1, TEPSIN, UBXN2A, C5orf22, ATP6V0E1, XRRA1, RAB12, IVNS1ABP, TSPAN12, PYGO2, DENND5B, RIMS2, SRA1, NLRX1, NCAPG, GRB7, AASS, FAF1, SSH2, GRID2, DLG2, LUC7L2,
HERC4, NDN, MED26, OXLD1, CSNK1E, B4GALT6, MBD4, KCNH2, C9orf78, WDHD1, REEP2, VSIG10L, IFT74, NXF1, WDPCP, PCYOX1, SLC2A13, ACTR3, PPM1H, FNDC3A, B4GALT2, ZIM3, PIK3R4, ADCY9, PCDHA12,
HS3ST5, CDK5R1

Gene list: BNIPL
BCL2/adenovirus E1B 19kD interacting protein like. The protein encoded by this gene interacts with several other proteins, such as BCL2, ARHGAP1, MIF and GFER. It may function as a bridge molecule between BCL2 and ARHGAP1/CDC42 in promoting cell death. Alternatively spliced transcript variants encoding different isoforms have been described for this gene. [provided by RefSeq, Aug 2011] (NCBI Entrez Gene Database, 149428)
